# Mubritinib

Organism: Homo sapiens
Source: Enrichr library LINCS L1000 Chem Pert Consensus Sigs
Set type: genes differentially expressed after treatment with a drug or compound
Resource: https://maayanlab.cloud/sigcom-lincs/#/Download

Up-regulated or higher (245):
LPL, ABCA3, PDGFC, AMOTL2, MLPH, TFPI2, PAPSS2, ARHGAP29, TNNC2, REC8, SEMA3C, CCND1, PRKAR2B, SLC7A5, MN1, TGFBR2, CLIC5, ADAMTSL3, TOM1L1, MXRA5, MFAP5, CRLF1, ITGA4, LIF, FST,
CHAC1, MYOF, IFI6, LTBP3, NXN, ANK2, TSPAN8, BICC1, ACOT9, DHCR24, MGAT4B, CHRNA3, CHST15, PTP4A3, AMIGO2, NADK, LAMP5, THBS2, MYL1, LGALS3BP, DDR2, MEIS2, EMP2, LAMA2, PAM,
LRIG1, CD55, GSTM3, NETO2, SPON2, MGLL, CRIP2, DAPK1, MOXD1, PFKM, NEO1, PANK3, FHL1, EHD2, WDR13, SVIL, SMS, CAND2, SUPV3L1, DALRD3, FADS1, KLHL41, AHR, HOXC6, MX2,
MYBPC1, CSRP3, FLRT3, CKM, AHNAK2, MID1IP1, PENK, MYL2, ABCC4, DLC1, THBS4, PLAT, STMN2, PTGIS, OBSL1, LAMB1, PLAAT3, STAT3, CXCL2, NVL, COLEC12, HOXB6, LPCAT1, MAB21L2, ALDH1A3,
CALM3, DCN, ISYNA1, ZFPM2, ACADVL, EGR3, ZNF217, COL10A1, MYLK, RAB40B, SLC20A1, SLC35E2B, MYO6, EEF1A2, ASAP2, NAV2, MYH1, ZBTB18, SOCS3, ABCC3, TMEM164, RCAN2, NCOA3, CARMIL1, IRS1,
JCHAIN, PNKP, TCAP, FUT1, MFAP4, UCP2, IFIT1, KCNS3, CAMK2N1, SLIT2, CCNL2, NIT1, TM7SF2, L1CAM, ITIH5, SCG5, MAOA, AGR2, SEMA3B, TTN, GABBR1, VAT1, TPBG, C2CD5, UPK3B,
DVL1, NNMT, WSB1, FLNA, AGRN, ADGRG6, DPYSL2, LIMCH1, STUB1, FHOD1, ADIPOQ, DES, PNMA2, CBS, SRPX, ITPR3, MMP11, MYOT, PDCD4, CFD, SLC25A24, CD36, ADRB2, PTPN3, MB,
NFKB2, MTMR11, PRKCZ, OGT, DNAJA3, TIMP3, ANGPTL2, SYNM, LY6E, LUM, DDIT4, PRRG1, ADH1B, HSPB8, PLEKHA5, FBLN1, PRKCQ, BEX1, DUSP5, AMDHD2, GREM1, TPM3, DBN1, ARPP19, MYH2,
TIMP2, THBS1, TNNI1, NBL1, PRKCB, TBC1D8, PTCH1, SOAT1, ASPN, PLK2, PLIN2, PPL, PKN1, COX7A1, HDAC9, CDKN1C, APBB2, PFKFB3, MMD, TFAP2C, SPP1, AXL, RNH1, CALCA, MDK,
C4BPA, PDZRN3, RTN2, GDF15, SLC75A1, PLN, LRRC15, TNNC1, TNNT1, SCNN1A, NECAB3, TRIM16, CNPY3, TNFRSF21, PRR7, SLC3A1, MYRF, FBLN2, FABP4, LAMA5

Down-regulated or lower (247):
ADI1, AGT, AHSA1, AK4, ALDH1A1, ALDH5A1, ALDH8A1, AMACR, ANXA1, APOC1, APOC2, AQP1, AQP9, ARPC5L, ATF5, ATP6V1G1, B2M, BAALC, BATF3, BBOX1, BCCIP, BPGM, BUD23, CACNA1A, CCDC86,
CCNB1, CCT4, CD14, CD40, CD59, CDC42, CDH1, CEACAM8, CHCHD2, CHI3L1, CHI3L2, CHIC2, CIAO3, CKS2, CLIC2, CLU, CMC2, CNPY2, COG7, COX16, COX4I1, COX6A1, CRYBG1, CSRP2, CST3,
CST7, CSTA, CTSS, CXADR, CXCL5, CYB5A, CYP4F3, DAZAP2, DEF8, DIO1, DLST, DRC9, DYNLL1, EIF4A3, ERH, FABP7, FAM107A, FAM171A1, FCGBP, FERMT1, FOXC1, FOXG1, GABRP, GGH, GINS1,
GINS2, GLIPR1, GLUL, GNA15, GPM6B, GRIA2, GSTA1, GSTO1, GSTP1, GTPBP8, GZMA, GZMB, HAT1, HHEX, HLA-DQA1, HS3ST1, HSD11B1, HSP90AA1, HSPA1A, HSPA5, HSPB1, HSPD1, HSPE1, ID3, ID4,
IKZF1, IL17RB, ING3, IRF6, ITGAE, ITPR1, JUN, KIF14, KPNA2, KRT13, KRT14, KRT15, KRT17, KRT5, KRT6A, KRT6B, KRT7, KYNU, LITAF, LMO4, LPAR6, LRRC59, LRRN3, LSM1, LTF,
LYPD3, MAN1C1, MAP3K5, MAP7, MARCKS, MCAM, MDH1, MMP12, MMP9, MNAT1, MRPL18, MSMB, MSRA, MT1E, MT1F, MT1G, MT1H, MT1HL1, MT1X, MYB, MYCL, NDRG2, NEBL, NME1, NME5,
NOP56, NPC2, NPL, NTRK2, NXT1, OLFM4, PAH, PAN2, PCNA, PCSK1, PEA15, PERP, PGAM1, PI3, PIP, PLPBP, PLVAP, POLE3, POU4F1, PRDX1, PRKD3, PRPF19, PRPF4, PRPS1, PRTN3,
PSMB3, PSMB6, PSMB7, PSMD14, PTGER4, PTN, PTPRN2, RAB27A, RAC2, RARRES1, RBM8A, RHOB, RNASE2, RPA2, RPL14, RPL35, RPS26, RPS5, S100A2, S100A8, S100A9, SAP18, SCN3A, SEC13, SEC61B,
SEC62, SELL, SERPINA1, SERPINA3, SERPINB5, SET, SF3A3, SFPQ, SLC15A2, SLC22A4, SLC27A2, SLC2A5, SLC39A14, SNRPB, SOD1, SORBS2, SPARCL1, SPATS2L, SPRR1B, SPRR3, SRPRB, SRSF3, SUV39H1, TACSTD2, TARBP1,
TCEAL4, TENT5A, TF, TFPI, TMEM176A, TMEM176B, TNFSF10, TP63, TRA2B, TRIM29, TRMT2B, TUBB2A, TUBB4B, TXN, U2AF1, UBL5, USP7, VOPP1, WFDC2, ZBTB38, ZNF136, ZNF721
